Organism: Homo sapiens
Source: Harmonizome dataset Carcinogenome Chemical Perturbation Carcinogenicity Signatures
Set type: small molecule perturbation
Association: gene-small molecule perturbation associations by differential expression of gene following small molecule perturbation
Measurement: gene expression by L1000 assay

Increased expression (21):
GSTZ1 LCN2 MEST ADRB2 IKZF1 TIAM1 CCL2 ABHD6 NOSIP PPP1R13B STK10 INPP4B DIPK1A LOC122526780 IDE GPATCH8 PEX11A NMU CHEK2 VAV3 MAP7

Decreased expression (24):
NT5DC2, IARS2, HACD3, FASTKD5, ITGB1BP1, TARBP1, ZDHHC6, KDM3A, PPP2R5E, POLR2I, HERPUD1, FOS, PLK1, EDEM1, CDK6, CHMP4B, CARMIL1, DNM1L, PRPF4, CDC20, ERO1A, SLC35F2, CCNB2, FIS1

Set: CRCGN010_HEPG2_24H:J20
4-nitrosomorpholine 10.46 um perturbation at 24 h in HEPG2 (Carcinogenome)
